Organism: Homo sapiens
Source: Harmonizome dataset CM4AI KOLF21J CRISPRi Gene Perturbation Atlas
Set type: gene perturbation
Association: gene-gene perturbation associations by differential expression of gene A following perturbation of gene B
Measurement: gene expression by RNA-seq

Increased expression (561):
PRTG, RAX, NR2F2, PALLD, ZBTB16, DLX5, PARP3, CXCR4, HSD17B1, IRGM, PTK6, PLN, LGI1, KCNE1, GPRASP3, RGPD1, HAO2, PNMA8B, ZNF556, FAM163A, UBE3D, CDH2, LPAR5, FGF10, PROC,
FEZF2, GLI3, FOXG1, PSD4, SOWAHD, NR2F1, SOST, GABRB2, DNAH2, TLDC2, MSX2, LHX5, ALOX15, IQCN, PAX6, CCDC170, HES5, CLCNKB, DKK1, PROB1, NMBR, TRHR, GPC3, CHST2, GUCY1A1,
BTBD18, FGF9, FGF6, HORMAD1, IRX3, IRX1, ZFP28, ARL4C, CD160, CFAP99, FGF3, DMP1, PCDHA3, KLHL31, MUC6, R3HDML, ZFP57, PCDHGB3, OR4D9, CD22, GALP, ACADL, RNASE9, TM4SF20, CCDC83,
PTPRH, PTPRM, GPR179, GOLGA7B, CHRD, LAMP5, ESM1, ITPKA, OR14A16, RERGL, CYP2C19, PCDHB8, ZNF534, CBFA2T3, MGAM2, MMP3, TMEM235, PRAP1, TSGA10IP, CPB1, NKPD1, MMP10, OPN1SW, LTBP1, HES3,
TUBA3D, ADAM20, CLDN5, C4BPA, ARGFX, MUC5B, BTLA, ACMSD, FUT5, PBOV1, LY86, C1orf146, FSCN3, ABCC3, ASB12, TMPRSS11F, FRG2, KHDC3L, CD19, GJA4, CD68, TTLL8, ACVRL1, GNAT2, MUSK,
SELPLG, GPR22, ZNF492, AKAP14, RFPL2, WDR87, UBE2U, GYPB, FAM167B, ARSI, MS4A4E, FAM167A, SLC5A8, ADH1A, WEE2, PRSS36, MEIKIN, ITIH6, ATP13A5, GPAT2, CES5A, GAD2, HDC, SPAG8, ACTL8,
ATAD3C, ADRB2, GSTM5, EMCN, GALR3, GSTT2, OR2A1, PVRIG, SYCE3, ACR, CRYGA, PAX2, CES3, DIO3, PTH2, RAET1G, FAM3B, CORO6, VCX, FAM153A, CPED1, APLN, CYLC2, GPR33, GPR35,
WNT7B, LYL1, AANAT, RAG1, GBP6, SFRP4, OTOF, KLK5, CHRNA9, LRP2, CTXN2, FYB1, TF, LSMEM2, ALX3, MYH6, GSG1L, TMPRSS3, C2orf66, TMPRSS4, CAMK2B, ABCC12, HPX, LAIR1, SPINK9,
SLC2A9, CYP4F22, C16orf78, CPA2, OR6F1, CD244, MAB21L2, GABRR2, SEPTIN11, PHACTR3, H4C12, OR8J1, KCNA7, CD8B2, LINC02798, GPRC6A, CASQ2, C2orf81, LY6S-AS1, LRRN4, DRC5, FCER1G, CCDC178, LRRC26, GALNTL5,
HLA-DQB2, H3-7, POU4F1, MEIOSIN, AGAP2, SPACA9, OTOP3, INSM1, MINAR2, CALHM5, ATP10B, CCDC187, CDIP1, HSD11B1, GNMT, SPACDR, CHCT1, CCNI2, PFN4, EFCC1, RAD9B, ASB4, NGB, TSPAN32, FOSB,
PRSS57, PNPLA1, GPR83, CCL25, CLSTN3, EXOC3L1, KLRF1, IER5L, GDF6, AKR1B15, S100G, KPNA7, ATP2B3, GLIPR1L2, IL1RN, OPN5, OR3A3, NDUFA11, FMR1NB, CYBB, GP1BA, FRK, MS4A13, TFAP2A, PDCL2,
KIAA1614, NANOGNB, TUBA8, GATA3, GPR12, RGR, NUTM2A, KCNS2, C11orf96, AQP7, PSORS1C2, CXCR2, ZIC4, GCOM1, MYPN, ANKRD63, RGS11, ACKR1, GATA6, SMCP, DYNAP, RNF113B, NIM1K, GZMM, MECOM,
C4orf50, SIM2, IFI16, POP4, GLIS3, CDC14A, METTL23, SMAD2, IRS1, ANKRD1, CADM1, CD82, EPSTI1, CALD1, CR1, ACTG1, HMGA2, LRMDA, PLAGL1, TBX3, ERBB4, CSRP2, SEMA5A, TPM1, TMSB15A,
DACH2, NKX2-1, SFRP1, CCDC136, MBNL2, FBN2, TEK, TBC1D30, NCBP3, ZSWIM6, FST, KLHL5, SHTN1, NUBP1, SMOC1, CXXC4, CRABP2, PHPT1, SIX6, OCIAD2, RDX, DPP10, LIX1, SLF2, PDE4B,
REV3L, CYP20A1, PRKCSH, SOX6, ATP2B1, TPBG, DLK1, INAFM2, ZFAT, MTFR2, GAB1, GRID1, SFTPD, RBM24, EPHA4, BANP, PCDH9, JUND, CERK, ZIM3, CDH11, C14orf39, RAB5IF, RNF144A, SDK2,
SLC51A, ACCS, FAM222A, CNKSR3, SCIN, PCDH19, CROT, OLFM3, FZD8, GABRG3, AMMECR1L, PICK1, RSPO3, DOCK8, DCXR, GXYLT1, EEF1G, CNIH4, EFNB2, XKR8, ZNF836, CCNG1, ZNF552, SPG11, GAK,
PPT2, PERP, CDON, STARD4, WNT5B, ATF6, AP1S3, RGL1, MFSD12, FANCM, CBX5, NRG1, ZNF518A, SFT2D3, HOMEZ, BRPF3, HPSE2, H2AX, ACP6, TMEM214, MEIS1, H2AZ2, SMC2, NEBL, TRAM2,
CLVS1, TSPAN18, PPP4R3B, WWTR1, FKBPL, IKZF2, CEMIP2, ACTR10, XRRA1, SMAD5, MEIS2, AVPI1, ZNF503, PDGFB, WWOX, FRMD6, DIAPH1, ZFYVE27, ZNF334, LCA5, PATZ1, ADGRL3, THYN1, BAHCC1, PACS1,
GAD1, RAI1, MEST, AASDHPPT, ANKRD11, SNAPC3, CIBAR1, GREB1L, OLA1, FYB2, FRZB, SOX5, PGM5, ZNF471, IGDCC3, KCNH1, ZNF221, TP53INP2, ASIC1, PDE1A, DSCAML1, NGF, DPH1, R3HDM4, BMPER,
GTF2IRD1, BCAT1, MOB3B, ARHGAP29, CDH20, SCUBE1, CPNE3, WASHC3, NEK11, PIM3, KPNA6, HES1, AFF3, GPHRA, MAPK10, FAM168B, SMIM1, PHIP, SETD7, GALNT11, ZNF569, TAFA5, PNKD, USE1, UBE2D4,
TMEM67, VAMP2, UBE2Q1, SKIC3, SMARCD3, SSBP2, ZNF160, YAF2, ZNF385B, ZNF609, GOLGA3, PCDH11X, DNAJC10, MARCHF6, ZC3H4, ZNF519, ZNF142, TNNC1, GSTM3, KDELR1, ZNF362, OCRL, ANKRD12, ZC3H8, FYN,
RNPEPL1, HMGN3, GOLGA2, SLIT2, TUT4, PALM2AKAP2, DENND2A, CENPVL3, CST3, H2AC4, SOCS4, SRSF10, ZBTB49, AKAP19, BCAT2, ZNF280D, MKNK2, TIGAR, ARL11, CLEC2D, MTMR10, CHRAC1, PTCHD4, PRR14L, PRPF6,
HESX1, NEDD4, FAM32A, ARHGAP10, ZNF438, ACOX1, VEZF1, DNER, EIF2A, SCAF11, IPO13

Decreased expression (247):
GRID2, LTC4S, IFI27, KANK4, TAFA1, PLAT, LGR5, LOX, SLC44A4, DNAJC4, SULT2B1, HMGN5, CIMAP2, TRIM17, TDRD6, MYBPC1, RAB40A, PNN, NPY5R, EGFLAM, IL11RA, TRPC3, TRMT2A, LITAF, KCNJ11,
ACOT12, CD200R1, DGKA, PRDX1, LOC112694756, RUBCNL, CD36, BTBD19, CPLANE2, MUCL3, ALDH1A1, KLK6, NLRP2, C1QBP, HSH2D, RNF39, NMB, MMP19, MYO15A, TFF3, SDR42E2, NLRP7, LGALS9, ECH1, RAP1GAP2,
KLHDC8B, IL20RB, ARPC4, LDB2, RPUSD4, ZNF92, ZNF500, TMEM14B, PKIG, AP1S2, TLCD3A, SLC15A1, HSPA9, TTC39C, CDK2AP2, SEC14L6, ADCY8, HPGD, SUMO2, DCAF1, FBLL1, EDEM2, SUN1, AFTPH, PROK2,
NCMAP, BBOF1, KCNK13, ITPRIPL2, B4GALNT4, FITM2, SLC22A2, SLC25A28, HYAL3, LRRFIP2, WIPI1, KCNV2, GABARAPL2, CD9, PSIP1, PPP2R2C, IQGAP2, OSBPL10, UBTF, MTA3, LAMC3, SPINT1, SDHB, CDC5L, HSPD1,
NME3, TERF1, GTF3C4, POLR2F, ART3, RAB3C, VEGFC, SERPINI1, ZNF165, KCNQ2, ZIC2, CA13, POU5F1, CCNC, CRIM1, KIF6, CLPSL2, MTIF3, MANSC1, DUSP1, GNL3, APEX1, ATPAF2, PTPRA, SLC39A14,
TSHZ3, DUS2, TBC1D8, MRPL32, DHFR, OCLN, RORA, ADPRM, MTHFD2, TMEM26, ARK2N, DUSP16, CBS, EDA, SON, ZNF567, PLD3, SDHD, CACHD1, GPR143, IMP3, ACAA2, TCTA, NDUFA8, CSNK2B,
CYFIP2, ATE1, DPPA4, HLA-DRB1, AASS, TIPE1, UGP2, SERF2, KLC1, OLFM1, BLTP3B, RBMXL1, UNC5D, VAT1L, CGRRF1, CENPT, POMP, FGD4, GTF2A2, ATMIN, RPS26, EVI5, HDAC2, KCNC4, COQ3,
CHCHD4, ROR1, ARIH2, ACTB, CTR9, SLC67A1, KCNH5, DTD2, USP44, NETO1, PYGO2, TRPC5, CACYBP, DHX15, SDE2, RAB34, PDIA5, KLHL18, PUS3, PPP4R3A, MYBPC2, TEX10, JARID2, PAK1, DNAJC24,
RAB21, RPS25, RPS6, ADARB2, LSM10, PEX7, RAB43, KDM1A, FAIM, ENY2, LGI4, RBPMS, NINL, BAIAP2, KIAA2013, FCGBP, CD200, PLPP3, PRDX4, ELAVL2, U2AF1, RASA2, STK10, CELF1, ULK4,
ENSA, COL8A2, OGN, SAFB, LIN7B, DDIT3, PDIA3, IL18, SCN2A, NSFL1C, PAX5, PKHD1L1, PAQR5, MRPL15, TRIM66, AGL, HSPA5, RPL23, PRKCD, ADCY9, NOS1, GTF2H3

Set: POU3F2
POU class 3 homeobox 2. This gene encodes a member of the POU-III class of neural transcription factors. The encoded protein is involved in neuronal differentiation and enhances the activation of corticotropin-releasing hormone regulated genes. Overexpression of this protein is associated with an increase in the proliferation of melanoma cells. [provided by RefSeq, Mar 2012] (NCBI Entrez Gene Database, 5454)
